Gene set: CPC007 PC3 24H-BRD-K16472144-10.0
Species: Homo sapiens
Database: Enrichr library LINCS L1000 Chem Pert
Set type: genes differentially expressed after treatment with a drug or compound
Resource: https://clue.io/

Up-regulated or higher (27):
- ADAMTS8 (ADAM metallopeptidase with thrombospondin type 1 motif 8)
- ADH5 (alcohol dehydrogenase 5 (class III), chi polypeptide)
- APC2 (APC regulator of Wnt signaling pathway 2)
- APEH (acylaminoacyl-peptide hydrolase)
- ASAP2 (ArfGAP with SH3 domain, ankyrin repeat and PH domain 2)
- BBIP1 (BBSome interacting protein 1)
- CA14 (carbonic anhydrase 14)
- CA3 (carbonic anhydrase 3)
- CEP104 (centrosomal protein 104)
- CLN8 (CLN8 transmembrane ER and ERGIC protein)
- DTNA (dystrobrevin alpha)
- EPS8L2 (EPS8 signaling adaptor L2)
- GINS3 (GINS complex subunit 3)
- GRK6 (G protein-coupled receptor kinase 6)
- HAVCR1 (hepatitis A virus cellular receptor 1)
- HBB (hemoglobin subunit beta)
- KBTBD11 (kelch repeat and BTB domain containing 11)
- KDM4A (lysine demethylase 4A)
- KNL1 (kinetochore scaffold 1)
- L1CAM (L1 cell adhesion molecule)
- MPP3 (MAGUK p55 scaffold protein 3)
- MVB12B (multivesicular body subunit 12B)
- NEU2 (neuraminidase 2)
- NOX4 (NADPH oxidase 4)
- NPAS1 (neuronal PAS domain protein 1)
- OTOF (otoferlin)
- SLC29A1 (solute carrier family 29 member 1 (Augustine blood group))

Down-regulated or lower (34):
- DDX27 (DEAD-box helicase 27)
- AGO2 (argonaute RISC catalytic component 2)
- INPP1 (inositol polyphosphate-1-phosphatase)
- COG7 (component of oligomeric golgi complex 7)
- BMP2K (BMP2 inducible kinase)
- BABAM2 (BRISC and BRCA1 A complex member 2)
- COASY (Coenzyme A synthase)
- EIF3M (eukaryotic translation initiation factor 3 subunit M)
- CCL5 (C-C motif chemokine ligand 5)
- OXSR1 (oxidative stress responsive kinase 1)
- BHMT2 (betaine--homocysteine S-methyltransferase 2)
- APOC4 (apolipoprotein C4)
- DRG1 (developmentally regulated GTP binding protein 1)
- FMO2 (flavin containing dimethylaniline monoxygenase 2)
- PIN1 (peptidylprolyl cis/trans isomerase, NIMA-interacting 1)
- GFI1B (growth factor independent 1B transcriptional repressor)
- HSPA1A (heat shock protein family A (Hsp70) member 1A)
- PANX1 (pannexin 1)
- RXYLT1 (ribitol xylosyltransferase 1)
- LSR (lipolysis stimulated lipoprotein receptor)
- GART (phosphoribosylglycinamide formyltransferase, phosphoribosylglycinamide synthetase, phosphoribosylaminoimidazole synthetase)
- VPS50 (VPS50 subunit of EARP/GARPII complex)
- ADGRB3 (adhesion G protein-coupled receptor B3)
- BACE2 (beta-secretase 2)
- ANXA11 (annexin A11)
- EPB41L3 (erythrocyte membrane protein band 4.1 like 3)
- FOXO1 (forkhead box O1)
- CHI3L1 (chitinase 3 like 1)
- AQP1 (aquaporin 1 (Colton blood group))
- CDK1 (cyclin dependent kinase 1)
- ZNF586 (zinc finger protein 586)
- NOP16 (NOP16 nucleolar protein)
- PMM2 (phosphomannomutase 2)
- ACTC1 (actin alpha cardiac muscle 1)
